# CB-49-OG36_0.1uM

Organism: Homo sapiens
Source: Harmonizome dataset NIBR DRUG-seq U2OS MoA Box Gene Expression Profiles
Set type: drug perturbation
Association: gene-drug perturbation associations by differential expression of gene following drug perturbation
Measurement: gene expression by RNA-seq

Dose=0.1uM, N-((1S)-2-Amino-1-(2,4-dichlorobenzyl)ethyl)-5-(2-(methylamino)pyrimidin-4-YL)thiophene-2-carboxamide, PKA and AKT (a.k.a. PKB) targeting AKT1 (Novartis, 16043304)

Increased expression (30):
- RPL8 (ribosomal protein L8)
- RPL23 (ribosomal protein L23)
- YBX1 (Y-box binding protein 1)
- APRT (adenine phosphoribosyltransferase)
- SNRPD2 (small nuclear ribonucleoprotein D2 polypeptide)
- LGALS1 (galectin 1)
- CSNK2B (casein kinase 2 beta)
- RPL35 (ribosomal protein L35)
- RPL28 (ribosomal protein L28)
- MORF4L2 (mortality factor 4 like 2)
- PHPT1 (phosphohistidine phosphatase 1)
- CSNK1E (casein kinase 1 epsilon)
- NDUFA11 (NADH:ubiquinone oxidoreductase subunit A11)
- RPS15 (ribosomal protein S15)
- GUK1 (guanylate kinase 1)
- SSR4 (signal sequence receptor subunit 4)
- TUBGCP3 (tubulin gamma complex component 3)
- GADD45GIP1 (GADD45G interacting protein 1)
- S100A9 (S100 calcium binding protein A9)
- GPS1 (G protein pathway suppressor 1)
- CDC20 (cell division cycle 20)
- FAAP20 (FA core complex associated protein 20)
- FAU (FAU ubiquitin like and ribosomal protein S30 fusion)
- PPDPF (pancreatic progenitor cell differentiation and proliferation factor)
- RPL18A (ribosomal protein L18a)
- C19orf33 (chromosome 19 open reading frame 33)
- RPS2 (ribosomal protein S2)
- PAXX (PAXX non-homologous end joining factor)
- SLC25A6 (solute carrier family 25 member 6)
- RPL31 (ribosomal protein L31)

Decreased expression (4):
- TAGLN (transgelin)
- FSTL1 (follistatin like 1)
- RBM3 (RNA binding motif protein 3)
- HNRNPDL (heterogeneous nuclear ribonucleoprotein D like)

Link: https://pubchem.ncbi.nlm.nih.gov/compound/16043304
